Organism: Homo sapiens
Source: Enrichr library LINCS L1000 Chem Pert
Set type: genes differentially expressed after treatment with a drug or compound
Resource: https://clue.io/

Up-regulated or higher (172):
KCND3 DSG2 BTN3A3 CNTNAP2 TAF1A ZWILCH DOCK6 PRG4 TM4SF1 NOTCH1 ZNF91 SYK APOO ESR1 CPLX2 CEP76 COL6A1 ACKR4 TAF6 PSMA7 KRT31 ABCD3 PTGES HIPK3 ITIH4
ARHGAP19 ZNHIT6 RPAIN PNLIPRP2 CHD8 TCF12 ZNF362 C11orf71 PLPBP EDA KRT14 PIGF PTPN22 REEP4 PSMA2 IL16 CORIN PCNX1 TCP10L3 ZNHIT2 HUS1 PCBD1 ZNF512B ZNF783 HCK
TFPI POU5F1P4 JUN KLHL26 DPM2 MELK BIRC5 NOTCH2 DLX2 NOS2 DPYSL3 COPS8 TSKU CALD1 PRCP GLO1 RAD50 CCDC59 RET ATP2B1 ITGA2B ATP2A3 ZNF148 ZNF492 AVEN
PRAMEF12 LINC00588 CEP72 IL22RA1 MTCL2 LOC100131298 NPTX1 SULT1E1 HNRNPA3 RPL3 APOE SDHAF1 TMEM106C ABR GPR107 NHLRC2 FOXC2 PTMA IQCH TGFB2 TBC1D1 HNF4G OSGIN1 PSG7 WFDC8
NOX5 GZMA TBXA2R ATP5F1D TAF4 IGFALS ADCYAP1 EMC7 LAMA2 AMDHD2 RPL28 MPRIP COCH RUNX3 MMP11 PTPN21 UBQLN2 PDPK1 ZNHIT3 LHFPL6 PWP1 GRIN2A COPS7B CETN1 ZBTB3
IER3IP1 SAP30 ARL6IP4 CACNG4 DCTN2 EVL ARID5B PHKB CPD PRAMEF11 PPP2R5C GNG5 NPTN HUNK CACNA1I PHC1 ZNF107 ITGB2 ARHGAP33 ITPR1 MSX1 CACNG5 PPID NOS3 ATXN10
CCND2 CAPN10 DHTKD1 UBR5 PROM1 TIMM44 NPAS2 CLCNKB ZSCAN32 LHCGR RAMP2 JPT2 TMEM156 IL6ST S100A6 PLEKHM1 ITPR2 TGFB1 NABP1 GRM5 ZFAND5 KCNQ2

Down-regulated or lower (132):
- ABCA2 (ATP binding cassette subfamily A member 2)
- ABCG1 (ATP binding cassette subfamily G member 1)
- ACAT1 (acetyl-CoA acetyltransferase 1)
- ACO2 (aconitase 2)
- ACSBG1 (acyl-CoA synthetase bubblegum family member 1)
- ADCK2 (aarF domain containing kinase 2)
- ADGRB3 (adhesion G protein-coupled receptor B3)
- ADH5 (alcohol dehydrogenase 5 (class III), chi polypeptide)
- AKR1C1 (aldo-keto reductase family 1 member C1)
- ALDH6A1 (aldehyde dehydrogenase 6 family member A1)
- ALDOB (aldolase, fructose-bisphosphate B)
- ALMS1 (ALMS1 centrosome and basal body associated protein)
- ALPK3 (alpha kinase 3)
- ALX4 (ALX homeobox 4)
- AMACR (alpha-methylacyl-CoA racemase)
- AMIGO2 (adhesion molecule with Ig like domain 2)
- APEH (acylaminoacyl-peptide hydrolase)
- APRT (adenine phosphoribosyltransferase)
- ARHGAP15 (Rho GTPase activating protein 15)
- ARHGAP25 (Rho GTPase activating protein 25)
- ARID3B (AT-rich interaction domain 3B)
- ARPC2 (actin related protein 2/3 complex subunit 2)
- ART3 (ADP-ribosyltransferase 3 (inactive))
- ASMT (acetylserotonin O-methyltransferase)
- ATP6V1F (ATPase H+ transporting V1 subunit F)
- ATP9A (ATPase phospholipid transporting 9A)
- ATRX (ATRX chromatin remodeler)
- ATXN7L1 (ataxin 7 like 1)
- AURKA (aurora kinase A)
- B3GALT1 (beta-1,3-galactosyltransferase 1)
- BABAM2 (BRISC and BRCA1 A complex member 2)
- BHLHE40 (basic helix-loop-helix family member e40)
- BMP8B (bone morphogenetic protein 8b)
- BNC2 (basonuclin zinc finger protein 2)
- BNIP3L (BCL2 interacting protein 3 like)
- BRCA1 (BRCA1 DNA repair associated)
- CA4 (carbonic anhydrase 4)
- CACNB1 (calcium voltage-gated channel auxiliary subunit beta 1)
- CACNB2 (calcium voltage-gated channel auxiliary subunit beta 2)
- CANT1 (calcium activated nucleotidase 1)
- CAPN6 (calpain 6)
- CASP10 (caspase 10)
- CAT (catalase)
- CCDC144A (coiled-coil domain containing 144A)
- CCN2 (cellular communication network factor 2)
- CD33 (CD33 molecule)
- CD63 (CD63 molecule)
- CD84 (CD84 molecule)
- CDK6 (cyclin dependent kinase 6)
- CEACAM5 (CEA cell adhesion molecule 5)
- CENPM (centromere protein M)
- CEP97 (centrosomal protein 97)
- CHTOP (chromatin target of PRMT1)
- CLEC4M (C-type lectin domain family 4 member M)
- CLN5 (CLN5 lysosomal BMP synthase)
- CMPK1 (cytidine/uridine monophosphate kinase 1)
- COIL (coilin)
- COPB2 (coat protein complex I subunit beta 2)
- CORO7 (coronin 7)
- CPNE3 (copine 3)
- CPNE6 (copine 6)
- CREB1 (cAMP responsive element binding protein 1)
- CROCCP3 (CROCC pseudogene 3)
- CSH1 (chorionic somatomammotropin hormone 1)
- CSPG4 (chondroitin sulfate proteoglycan 4)
- CTTN (cortactin)
- DENR (density regulated re-initiation and release factor)
- DLX5 (distal-less homeobox 5)
- DOCK6 (dedicator of cytokinesis 6)
- DYNC2LI1 (dynein cytoplasmic 2 light intermediate chain 1)
- DYNLL1 (dynein light chain LC8-type 1)
- EFNA5 (ephrin A5)
- EIF2B3 (eukaryotic translation initiation factor 2B subunit gamma)
- ELAVL4 (ELAV like RNA binding protein 4)
- EPB41L1 (erythrocyte membrane protein band 4.1 like 1)
- EVA1B (eva-1 homolog B)
- FAM135A (family with sequence similarity 135 member A)
- FBXO38 (F-box protein 38)
- FH (fumarate hydratase)
- GAPDH (glyceraldehyde-3-phosphate dehydrogenase)
- GINS3 (GINS complex subunit 3)
- GNA12 (G protein subunit alpha 12)
- GOLGA7 (golgin A7)
- GRID2 (glutamate ionotropic receptor delta type subunit 2)
- GSTZ1 (glutathione S-transferase zeta 1)
- H3C11 (H3 clustered histone 11)
- HAND2 (heart and neural crest derivatives expressed 2)
- HBQ1 (hemoglobin subunit theta 1)
- HDAC6 (histone deacetylase 6)
- HGFAC (HGF activator)
- HNRNPH2 (heterogeneous nuclear ribonucleoprotein H2)
- HNRNPL (heterogeneous nuclear ribonucleoprotein L)
- HRK (harakiri, BCL2 interacting protein)
- ICAM1 (intercellular adhesion molecule 1)
- IFNA2 (interferon alpha 2)
- IGFBP6 (insulin like growth factor binding protein 6)
- KCNH1 (potassium voltage-gated channel subfamily H member 1)
- KDSR (3-ketodihydrosphingosine reductase)
- KIF14 (kinesin family member 14)
- KLF9 (KLF transcription factor 9)
- KXD1 (KxDL motif containing 1)
- LIPA (lipase A, lysosomal acid type)
- LOC100505960
- LPGAT1 (lysophosphatidylglycerol acyltransferase 1)
- LYRM1 (LYR motif containing 1)
- MTERF3 (mitochondrial transcription termination factor 3)
- MVB12B (multivesicular body subunit 12B)
- NOSIP (nitric oxide synthase interacting protein)
- NPEPL1 (aminopeptidase like 1)
- NPRL2 (NPR2 like, GATOR1 complex subunit)
- NR2E1 (nuclear receptor subfamily 2 group E member 1)
- PCM1 (pericentriolar material 1)
- PFKL (phosphofructokinase, liver type)
- PHGDH (phosphoglycerate dehydrogenase)
- PIK3R4 (phosphoinositide-3-kinase regulatory subunit 4)
- PLS1 (plastin 1)
- PLSCR1 (phospholipid scramblase 1)
- PLXND1 (plexin D1)
- POLR2K (RNA polymerase II, I and III subunit K)
- PRR5 (proline rich 5)
- RASA1 (RAS p21 protein activator 1)
- RETREG2 (reticulophagy regulator family member 2)
- RFC2 (replication factor C subunit 2)
- RFX5 (regulatory factor X5)
- RUVBL1 (RuvB like AAA ATPase 1)
- SKIC2 (SKI2 subunit of superkiller complex)
- SNHG20 (small nucleolar RNA host gene 20)
- SORBS3 (sorbin and SH3 domain containing 3)
- SUGCT (succinyl-CoA:glutarate-CoA transferase)
- TMCO1 (transmembrane and coiled-coil domains 1)
- TMEM109 (transmembrane protein 109)
- ZNF451 (zinc finger protein 451)

Set: CPD002 PC3 24H-digoxin-10.0
